Organism: Homo sapiens
Source: Harmonizome dataset NIBR DRUG-seq U2OS MoA Box Gene Expression Profiles
Set type: drug perturbation
Association: gene-drug perturbation associations by differential expression of gene following drug perturbation
Measurement: gene expression by RNA-seq

Increased expression (57):
- NNMT (nicotinamide N-methyltransferase)
- RPL34 (ribosomal protein L34)
- CLPTM1L (CLPTM1 like)
- C12orf57 (chromosome 12 open reading frame 57)
- CDPF1 (cysteine rich DPF motif domain containing 1)
- EIF4EBP1 (eukaryotic translation initiation factor 4E binding protein 1)
- IL18 (interleukin 18)
- GPX1 (glutathione peroxidase 1)
- MDK (midkine)
- PMEPA1 (prostate transmembrane protein, androgen induced 1)
- MT2A (metallothionein 2A)
- MYEOV (myeloma overexpressed)
- TIMP1 (TIMP metallopeptidase inhibitor 1)
- TMSB10 (thymosin beta 10)
- FHL2 (four and a half LIM domains 2)
- KRT17 (keratin 17)
- CAMK1G (calcium/calmodulin dependent protein kinase IG)
- S100A2 (S100 calcium binding protein A2)
- RPS18 (ribosomal protein S18)
- BLVRB (biliverdin reductase B)
- AVPI1 (arginine vasopressin induced 1)
- C19orf33 (chromosome 19 open reading frame 33)
- S100A6 (S100 calcium binding protein A6)
- FTL (ferritin light chain)
- RPL13A (ribosomal protein L13a)
- NDUFAF8 (NADH:ubiquinone oxidoreductase complex assembly factor 8)
- TGM2 (transglutaminase 2)
- RPS27L (ribosomal protein S27 like)
- MRPL13 (mitochondrial ribosomal protein L13)
- HRNR (hornerin)
- KRT18 (keratin 18)
- FIS1 (fission, mitochondrial 1)
- TIMM8B (translocase of inner mitochondrial membrane 8 homolog B)
- MAGED2 (MAGE family member D2)
- SLC3A2 (solute carrier family 3 member 2)
- RPSA (ribosomal protein SA)
- RPL18A (ribosomal protein L18a)
- CEBPB (CCAAT enhancer binding protein beta)
- SERPINE1 (serpin family E member 1)
- PPDPF (pancreatic progenitor cell differentiation and proliferation factor)
- GPX4 (glutathione peroxidase 4)
- ITM2C (integral membrane protein 2C)
- FAU (FAU ubiquitin like and ribosomal protein S30 fusion)
- RPS5 (ribosomal protein S5)
- SSR3 (signal sequence receptor subunit 3)
- SELENOM (selenoprotein M)
- ATF4 (activating transcription factor 4)
- S100A11 (S100 calcium binding protein A11)
- FTH1 (ferritin heavy chain 1)
- FDXR (ferredoxin reductase)
- GLRX (glutaredoxin)
- PHLDA3 (pleckstrin homology like domain family A member 3)
- GDF15 (growth differentiation factor 15)
- ZNRD2 (zinc ribbon domain containing 2)
- UBA52 (ubiquitin A-52 residue ribosomal protein fusion product 1)
- GABARAP (GABA type A receptor-associated protein)
- POLR2I (RNA polymerase II subunit I)

Decreased expression (64):
- RRM2 (ribonucleotide reductase regulatory subunit M2)
- DTYMK (deoxythymidylate kinase)
- CDKN3 (cyclin dependent kinase inhibitor 3)
- JPT1 (Jupiter microtubule associated homolog 1)
- CDC20 (cell division cycle 20)
- HSPA1A (heat shock protein family A (Hsp70) member 1A)
- SAPCD2 (suppressor APC domain containing 2)
- EWSR1 (EWS RNA binding protein 1)
- TUBB4B (tubulin beta 4B class IVb)
- KIF2C (kinesin family member 2C)
- TOP2A (DNA topoisomerase II alpha)
- CDC25C (cell division cycle 25C)
- CENPM (centromere protein M)
- DHRS2 (dehydrogenase/reductase 2)
- BIRC5 (baculoviral IAP repeat containing 5)
- STMN1 (stathmin 1)
- TUBB (tubulin beta class I)
- SPAG5 (sperm associated antigen 5)
- UBE2C (ubiquitin conjugating enzyme E2 C)
- PRR11 (proline rich 11)
- TACC3 (transforming acidic coiled-coil containing protein 3)
- CENPA (centromere protein A)
- MCM3 (minichromosome maintenance complex component 3)
- MXD3 (MAX dimerization protein 3)
- PIF1 (PIF1 5'-to-3' DNA helicase)
- PIMREG (PICALM interacting mitotic regulator)
- CDCA3 (cell division cycle associated 3)
- AURKB (aurora kinase B)
- CDCA8 (cell division cycle associated 8)
- AURKA (aurora kinase A)
- PLK1 (polo like kinase 1)
- BUB1B (BUB1 mitotic checkpoint serine/threonine kinase B)
- ILF2 (interleukin enhancer binding factor 2)
- CCNB1 (cyclin B1)
- HJURP (Holliday junction recognition protein)
- HNRNPC (heterogeneous nuclear ribonucleoprotein C)
- SNRPA (small nuclear ribonucleoprotein polypeptide A)
- HNRNPAB (heterogeneous nuclear ribonucleoprotein A/B)
- CENPF (centromere protein F)
- PTTG1 (PTTG1 regulator of sister chromatid separation, securin)
- PSMC3IP (PSMC3 interacting protein)
- KIF20A (kinesin family member 20A)
- DNMT1 (DNA methyltransferase 1)
- TPX2 (TPX2 microtubule nucleation factor)
- CDKN2C (cyclin dependent kinase inhibitor 2C)
- DLGAP5 (DLG associated protein 5)
- COTL1 (coactosin like F-actin binding protein 1)
- ARHGEF10 (Rho guanine nucleotide exchange factor 10)
- MSH6 (mutS homolog 6)
- KIF11 (kinesin family member 11)
- PSRC1 (proline and serine rich coiled-coil 1)
- ACTG1 (actin gamma 1)
- DHDDS (dehydrodolichyl diphosphate synthase subunit)
- HSPA1B (heat shock protein family A (Hsp70) member 1B)
- DCTN3 (dynactin subunit 3)
- ARL6IP1 (ARL6 interacting reticulophagy regulator 1)
- RAN (RAN, member RAS oncogene family)
- KPNA2 (karyopherin subunit alpha 2)
- ESPL1 (extra spindle pole bodies like 1, separase)
- SRSF2 (serine and arginine rich splicing factor 2)
- HNRNPA1 (heterogeneous nuclear ribonucleoprotein A1)
- PCBP1 (poly(rC) binding protein 1)
- KIF23 (kinesin family member 23)
- CCNA2 (cyclin A2)

Set: AC-45-YY00_10uM
Dose=10uM, 4-[3-Amino-1-[4-chloro-5-methyl-6-(methylamino)pyridin-3-yl]-5-fluoroindazol-6-yl]naphthalen-1-ol (Novartis, 151345176)
Link: https://pubchem.ncbi.nlm.nih.gov/compound/151345176
